LJP005 A375 24H-pelitinib-0.37
Homo sapiens, Enrichr library LINCS L1000 Chem Pert

Set type: genes differentially expressed after treatment with a drug or compound
Resource: https://clue.io/

Up-regulated or higher (88):
AARS1, APOE, ARHGEF2, ASNS, ASS1, ATF3, ATF4, AZGP1, CALML5, CARS1, CBS, CD52, CD55, CDKN1A, CEBPB, CEBPG, CHAC1, CHI3L1, CTH, CTSK, CYP3A4, DDIT3, DHRS7, E2F2, EGR1,
EMX2, GADD45A, GARS1, GDF15, GFPT1, GRB10, GSE1, GSTA1, HAX1, HERPUD1, HES1, HMOX1, HSPA9, HTATIP2, IFRD1, INHBE, KLF4, KLF6, LARP6, LY96, MAP1LC3B, MARS1, ME1, MMP1, MOCOS,
MTHFD2, NARS1, NFIL3, NMRK1, NUPR1, OAS1, PAPSS2, PCK2, PHGDH, PROM1, PSAP, PSAT1, PYCR1, RPS27L, SARS1, SESN1, SHMT2, SLC1A1, SLC1A4, SLC38A1, SLC3A2, SLC7A11, SMPDL3A, SQSTM1, STC2,
STEAP1, STK10, TARS1, TFF1, TRAPPC2L, TRIB3, TSC22D3, WARS1, WASHC3, XBP1, XIST, XPOT, YARS1

Down-regulated or lower (73):
- TNS3 (tensin 3)
- ITGB1BP1 (integrin subunit beta 1 binding protein 1)
- PCNA (proliferating cell nuclear antigen)
- CAV2 (caveolin 2)
- ITGB4 (integrin subunit beta 4)
- WFDC2 (WAP four-disulfide core domain 2)
- OBSL1 (obscurin like cytoskeletal adaptor 1)
- CD24 (CD24 molecule)
- ANOS1 (anosmin 1)
- MKI67 (marker of proliferation Ki-67)
- SQOR (sulfide quinone oxidoreductase)
- STON1 (stonin 1)
- TPM2 (tropomyosin 2)
- CP (ceruloplasmin)
- CYP4B1 (cytochrome P450 family 4 subfamily B member 1)
- FNDC3B (fibronectin type III domain containing 3B)
- CCNE2 (cyclin E2)
- SPTAN1 (spectrin alpha, non-erythrocytic 1)
- CTSH (cathepsin H)
- ALDOC (aldolase, fructose-bisphosphate C)
- EFEMP1 (EGF-like fibulin extracellular matrix protein 1)
- DHCR24 (24-dehydrocholesterol reductase)
- EMP1 (epithelial membrane protein 1)
- SPARC (secreted protein acidic and cysteine rich)
- ALDH1A3 (aldehyde dehydrogenase 1 family member A3)
- SEMA3C (semaphorin 3C)
- SOX2 (SRY-box transcription factor 2)
- ERBB3 (erb-b2 receptor tyrosine kinase 3)
- TNS1 (tensin 1)
- DDX3Y (DEAD-box helicase 3 Y-linked)
- IGFBP5 (insulin like growth factor binding protein 5)
- LGALS3BP (galectin 3 binding protein)
- PFKFB3 (6-phosphofructo-2-kinase/fructose-2,6-biphosphatase 3)
- JAG1 (jagged canonical Notch ligand 1)
- ARHGDIB (Rho GDP dissociation inhibitor beta)
- THSD7A (thrombospondin type 1 domain containing 7A)
- SLC5A3 (solute carrier family 5 member 3)
- SELENOP (selenoprotein P)
- NR2F1 (nuclear receptor subfamily 2 group F member 1)
- TACSTD2 (tumor associated calcium signal transducer 2)
- CSGALNACT1 (chondroitin sulfate N-acetylgalactosaminyltransferase 1)
- KRT18 (keratin 18)
- TNC (tenascin C)
- FOSL2 (FOS like 2, AP-1 transcription factor subunit)
- AREG (amphiregulin)
- MYOF (myoferlin)
- MCM4 (minichromosome maintenance complex component 4)
- F3 (coagulation factor III, tissue factor)
- CKB (creatine kinase B)
- C2CD2 (C2 calcium dependent domain containing 2)
- RRM2 (ribonucleotide reductase regulatory subunit M2)
- GPRC5A (G protein-coupled receptor class C group 5 member A)
- CD9 (CD9 molecule)
- ASPH (aspartate beta-hydroxylase)
- CEMIP2 (cell migration inducing hyaluronidase 2)
- EDNRB (endothelin receptor type B)
- EIF1AY (eukaryotic translation initiation factor 1A Y-linked)
- SORBS1 (sorbin and SH3 domain containing 1)
- KDM5D (lysine demethylase 5D)
- HEY1 (hes related family bHLH transcription factor with YRPW motif 1)
- CAV1 (caveolin 1)
- CDKN1C (cyclin dependent kinase inhibitor 1C)
- TNFSF10 (TNF superfamily member 10)
- KRT7 (keratin 7)
- DDR1 (discoidin domain receptor tyrosine kinase 1)
- NMB (neuromedin B)
- CLU (clusterin)
- WWTR1 (WW domain containing transcription regulator 1)
- TOP2A (DNA topoisomerase II alpha)
- UCP2 (uncoupling protein 2)
- PCLAF (PCNA clamp associated factor)
- COL4A2 (collagen type IV alpha 2 chain)
- TIMP3 (TIMP metallopeptidase inhibitor 3)
